Organism: Homo sapiens
Source: CM4AI KOLF21J CRISPRi Gene Perturbation Atlas, Harmonizome

Up-regulated genes (221):
LRRC34 IL5RA CYSLTR1 COX18 OVCH1 KRT78 KIF1B SEMA4B CSAG3 CYP2E1 GABRR3 PCDHAC2 MUCL3 EHD4 MMP10 TCEA3 OR8D4 KLRF1 GHRH ITGB3 RSPH10B ASIC4 PLEKHM3 TEX26 PLCD4
CLRN2 LRRC63 FUBP3 SEMA3D LHX9 PSMD1 NHLRC4 LGALS4 ART4 KCNH3 LHX5 KEAP1 DPEP3 AZGP1 GK3 MC5R NUTM2F RAB9A PRSS57 MAB21L2 SREBF1 PF4V1 KRT15 SYNRG ENTPD3
LMNTD2 GDF9 CNR2 KCNK9 SLC22A14 KLHL41 RBAK GPD2 RAB41 CSNK2A3 ADAT3 LRRC38 FAM177B EPHB3 CENPL C8G NEXN ROPN1 HMX3 SLC45A2 UBA7 ZNF195 SNX4 POTEF CACNA1I
ZBP1 MYBPHL KCNE2 ELFN2 TM4SF19 PDE7B CNTROB GFI1 SLC6A18 ASIC3 FAM228A CLCNKA LRRN4 PUS10 TFPI CCDC17 SOX1 RHOH KREMEN2 EEF1AKMT3 ARTN CCL22 OR3A3 ZNF534 SLC22A25
LYPD6 HHATL SHE CCDC70 TAB3 DKC1 IMPG1 CBFA2T3 PAX5 SCN3A BRWD1 ASB17 CAPNS2 TNFSF15 TPSAB1 PCDHGA4 PKDREJ PRDM12 POSTN SULT2B1 PURG UCP1 H2BW1 PSD2 NR4A3
MORN5 UCHL5 SLC13A2 SMAP2 GC LMX1A ABCG5 TRPM1 BORA TRPM8 TM4SF1 PEAK3 USH1G C11orf96 GPR83 TSSK4 MISP ARSF SLC12A3 NPR1 OAS1 TIPRL ZNF514 GGN ZNF430
CLCN6 IL22RA1 KCNA2 LGI1 ZC3H12D NTPCR TMPRSS15 TECPR2 RNF227 SNRPB CAMK2A OLIG3 H3-5 SLC22A2 TBATA PRB2 HAS1 FCN1 TMEM273 AQP9 OAS3 HLA-G TF MRPL41 NPPB
WFIKKN2 DDX53 TPD52L2 AMBP AMH SMIM35 RIIAD1 RGS21 CACNG3 NUDT18 AKT2 CCNQ TLDC2 C3AR1 SHISAL1 TMEM176A NKX6-2 BTNL2 KLK11 DHRS9 NR1H4 MDGA1 AKAP1 LIPF CMTM5
NPPA AFF1 GOLGA8M CT55 CHRNG DSG3 SGCA SPATA22 ALDH1A3 SCUBE2 SLX4IP EGR2 CELA2A ASB15 SEC23IP EDDM3A ACER1 OR5P2 RUNX3 PTK6 PRSS21

Silenced gene: SUB1
